Organism: Homo sapiens
Source: Enrichr library LINCS L1000 Chem Pert
Set type: genes differentially expressed after treatment with a drug or compound
Resource: https://clue.io/

Up-regulated or higher (93):
RSU1, APOA1, IER3IP1, TMEM161A, PHC1, AOX1, PPIB, KLHL27, CEP72, IGSF3, LILRB3, PPP2R5D, OR10J1, MSX1, IQCH, LUM, IER3, OAZ2, ZFAND5, KLHL22, CDKN1C, IGFALS, MFNG, PTGDR, ERBIN,
HTR3A, GJB3, NPM1, IREB2, HSPA1L, HDAC6, JUN, TCF12, NRF1, PYY, TM4SF1, ALDOC, FKBP1A, KAT6B, NUDT2, ITGA2B, TMEM38B, PTMA, ULK2, KRR1, ZNF512B, XK, NRIP3, PDIA5, ART3,
EID1, NOTCH2, DNAJC6, OSM, TAF1D, ACOX1, GUF1, CA4, KCNH6, ADCY9, ECPAS, ITGB5, ZNF132, TG, PRKCI, IL22RA1, RENBP, ATP6V0A1, MYBL2, ATP5MJ, RETREG2, NRP1, DOCK6, SNRPD3, TM9SF1,
ASAP1, CDH6, KCNJ5, LPCAT4, HNRNPA3, ITGB6, TCF3, NOX4, NPRL3, LGALS4, NOS2, PTPN22, ST8SIA3, TGFB2, CDC14A, NR4A3, AGER, PPFIBP2

Down-regulated or lower (76):
- CARMIL1 (capping protein regulator and myosin 1 linker 1)
- CD84 (CD84 molecule)
- DEPDC5 (DEP domain containing 5, GATOR1 subcomplex subunit)
- PSMD2 (proteasome 26S subunit ubiquitin receptor, non-ATPase 2)
- NNT (nicotinamide nucleotide transhydrogenase)
- ERAP1 (endoplasmic reticulum aminopeptidase 1)
- ANKRD10 (ankyrin repeat domain 10)
- CSRP1 (cysteine and glycine rich protein 1)
- CHIC2 (cysteine rich hydrophobic domain 2)
- EYA2 (EYA transcriptional coactivator and phosphatase 2)
- C6orf62 (chromosome 6 open reading frame 62)
- CYB561 (cytochrome b561)
- EGFR (epidermal growth factor receptor)
- ARHGEF40 (Rho guanine nucleotide exchange factor 40)
- ARHGAP44 (Rho GTPase activating protein 44)
- RFPL2 (ret finger protein like 2)
- TIPARP (TCDD inducible poly(ADP-ribose) polymerase)
- SKIC2 (SKI2 subunit of superkiller complex)
- ZNF586 (zinc finger protein 586)
- ADH7 (alcohol dehydrogenase 7 (class IV), mu or sigma polypeptide)
- CBFB (core-binding factor subunit beta)
- BNC2 (basonuclin zinc finger protein 2)
- DAXX (death domain associated protein)
- LPGAT1 (lysophosphatidylglycerol acyltransferase 1)
- TMCO1 (transmembrane and coiled-coil domains 1)
- RXYLT1 (ribitol xylosyltransferase 1)
- DCAF6 (DDB1 and CUL4 associated factor 6)
- EML3 (EMAP like 3)
- AMDHD2 (amidohydrolase domain containing 2)
- CD63 (CD63 molecule)
- SMNDC1 (survival motor neuron domain containing 1)
- ESRRA (estrogen related receptor alpha)
- DMAC2L (distal membrane arm assembly component 2 like)
- CASP3 (caspase 3)
- CTF1 (cardiotrophin 1)
- BCR (BCR activator of RhoGEF and GTPase)
- CORO1A (coronin 1A)
- CD33 (CD33 molecule)
- HADH (hydroxyacyl-CoA dehydrogenase)
- METRN (meteorin, glial cell differentiation regulator)
- ASB1 (ankyrin repeat and SOCS box containing 1)
- ARHGAP25 (Rho GTPase activating protein 25)
- FFAR3 (free fatty acid receptor 3)
- DPP6 (dipeptidyl peptidase like 6)
- MELK (maternal embryonic leucine zipper kinase)
- PTK2B (protein tyrosine kinase 2 beta)
- AOX1 (aldehyde oxidase 1)
- GATA3 (GATA binding protein 3)
- NPC1 (NPC intracellular cholesterol transporter 1)
- ICAM1 (intercellular adhesion molecule 1)
- DSG2 (desmoglein 2)
- SH3BP5 (SH3 domain binding protein 5)
- RECK (reversion inducing cysteine rich protein with kazal motifs)
- HROB (homologous recombination factor with OB-fold)
- HEG1 (heart development protein with EGF like domains 1)
- RAC2 (Rac family small GTPase 2)
- KLHL21 (kelch like family member 21)
- JADE2 (jade family PHD finger 2)
- CACYBP (calcyclin binding protein)
- STAT5B (signal transducer and activator of transcription 5B)
- FDFT1 (farnesyl-diphosphate farnesyltransferase 1)
- ARID5B (AT-rich interaction domain 5B)
- MAP2K5 (mitogen-activated protein kinase kinase 5)
- JMJD6 (jumonji domain containing 6, arginine demethylase and lysine hydroxylase)
- LIPA (lipase A, lysosomal acid type)
- CLEC16A (C-type lectin domain containing 16A)
- FAM149B1 (family with sequence similarity 149 member B1)
- TIMM9 (translocase of inner mitochondrial membrane 9)
- KIF14 (kinesin family member 14)
- FBXL6 (F-box and leucine rich repeat protein 6)
- AQP1 (aquaporin 1 (Colton blood group))
- PHGDH (phosphoglycerate dehydrogenase)
- B3GALT1 (beta-1,3-galactosyltransferase 1)
- XBP1 (X-box binding protein 1)
- FNBP1 (formin binding protein 1)
- RAB3GAP1 (RAB3 GTPase activating protein catalytic subunit 1)

Gene set: CPC014 A549 6H-p8624-10.0
